Organism: Homo sapiens
Source: Harmonizome dataset Tahoe Therapeutics Tahoe 100M Perturbation Atlas
Set type: drug perturbation
Association: gene-drug perturbation associations by differential expression of gene following drug perturbation
Measurement: gene expression by RNA-seq

Increased expression (100):
IGFBP3, COL6A3, GLIS3, VCAN, SPARC, BICC1, ADM, IFIT2, IFIT3, GPC6, SERPINE1, CTSB, SFTPA2, EEF2, VMP1, SRRM2, C3, JUN, PLOD2, IGFN1, ABCA1, SPTBN1, FRMD4A, TXNIP, PPFIBP1,
VEGFA, MYH9, DST, RAI14, NHS, APLP2, NDRG1, HMGA2, HDAC9, TNS3, PMP22, TENM2, LAMC1, CCNL1, ANO6, PDE4D, GAPDH, EIF5, EHBP1, BRD2, THBS2, MAGI2, ENO1, SLC38A2, UBC,
BPTF, GFPT2, EGR1, AKAP12, IQCJ-SCHIP1, TBC1D8, THBS1, RNF213, PPP1R15A, TGFBI, TMEM132D, FLNA, ASPH, HLA-E, SPOCK1, IMMP2L, LOX, FTL, ITGA3, COL5A1, EXT1, LAMB1, MSN, FLNB, AHNAK2,
IFIT1, MACF1, MLPH, STC2, AKAP9, PCLO, FMNL2, TRAM2, MAML2, GOLGB1, EGFR, ETS1, TNFAIP3, ZBTB38, PRICKLE2, SVIL, CTSA, PLK2, RASAL2, ZNF608, ATXN1, FHIT, WFDC10B, TENT5A, BASP1

Decreased expression (100):
SOD2, NAMPT, TRIO, NAV2, FNDC3B, RPS24, HSPA5, TMSB10, UGCG, FN1, RPL23, CENPF, RPL35A, ITGB1, HIF1A, ANLN, CADM1, GBE1, WTAP, FTH1, KCNMA1, SPAG9, ARL6IP1, HLA-B, RPL26,
ACSL4, RB1CC1, FOXO3, ACTG1, LOC112694756, TPT1, MKI67, MT2A, LCORL, MORF4L2, SMC4, GNAS, P4HB, HNRNPA2B1, PGK1, CASK, ZFAND3, TOP2A, KLF6, RPLP1, DEK, NAP1L1, NT5C2, FNIP1, SRGN,
ELL2, DENND5A, DLG1, LDHA, KIF4A, DDX17, RPL27A, RPS21, RPLP0, RPS4X, POLR2A, GNB1, HMGA1, ARFGEF2, PPARD, TUBB, RTN4, HSP90B1, OSMR, PNRC1, NUP98, LOXL2, IL1RAPL1, AP3B1, ABTB2,
RPL34, TPX2, KLHL5, RPS8, HM13, AGAP1, ZHX2, RASA2, ASPM, DIAPH3, TAPBP, PRR11, RBM39, NGLY1, ARPC2, ERRFI1, PTMA, CDH13, COL8A1, RBPJ, RPS23, TSC22D2, FUT8, ANKRD10, KYNU

Gene list: Pyridoxine (hydrochloride)_SNU-423
Pyridoxine (hydrochloride) perturbation in SNU-423 cell line (Tahoe Therapeutics)
